Gene set: MLKL
Species: Homo sapiens
Database: Harmonizome dataset LINCS L1000 CMAP CRISPR Knockout Consensus Signatures
Description: mixed lineage kinase domain-like.  (NCBI Entrez Gene Database, 197259)
Link: https://ncbi.nlm.nih.gov/gene/197259
Set type: gene perturbation
Association: gene-gene associations by differential expression of gene A following perturbation of gene B
Measurement: gene expression by L1000 assay

Increased expression (249):
PCNA, GNAS, ANPEP, FGFR2, RAD23B, COL11A1, IFI6, NPM3, TYMS, WSB1, ARNT2, MAGEA3, ALOX5, CYBRD1, CDC20, NUSAP1, NMU, CD40, LUM, MICAL2, PCLAF, PDE4A, CLEC7A, LSM5, NBL1,
GOLM1, POSTN, COL1A2, ISG15, ASPN, PLA2G4A, GREB1, FKBP4, DNAJA3, POMZP3, ADCY1, COL3A1, RRM2, CADM1, NLRP2, TNFSF13B, GGH, COL4A5, IARS2, LMNB1, PDGFC, RNF167, SLC25A13, SPTSSA, CROCCP2,
ZFP36L1, ABCC4, RPS4Y1, TGFB1, SLC25A46, DEGS1, RPS6KA5, COL10A1, SLBP, CHN2, TBC1D9, RIN2, SMARCA1, LYPLA1, SLC7A8, CCP110, ADARB1, ZWINT, BCAT2, MCM5, IGFBP5, PCP4, DUT, SCUBE2, MMP9,
COL6A3, HCRT, ENPP1, ACAT2, LYZ, CPE, CXCL9, CSAD, ARF3, CYP2B6, PTK7, F5, SOCS1, LGALS2, PDIA3, CHKB, C2CD5, GINS1, MAVS, SETD6, PON2, SH3BGRL, YAP1, CFB, FGFR3,
SLC19A2, CPB1, CITED2, LDLRAD4, CCNE2, PRKAR2B, ZBTB18, MEST, ALDH2, COL6A1, STMN1, ZNF43, DCT, LRRC15, NDUFA6, PSD3, NIT1, GREM1, SGK1, SELENBP1, NADK, TGFB1I1, TMSB15A, TGFBI, HMGB2,
BCHE, LRIG1, GUCY1A1, PER3, FBXO21, NEAT1, HGSNAT, CNPY3, EXT1, EFR3A, THY1, BID, BIRC2, EPAS1, MMP11, HMGN2, LY6E, RACGAP1, GINS2, SUN1, MYO1D, RTN2, BTBD3, KCNS3, VCAM1,
PDE8A, STAT1, NINL, IQGAP2, DHFR, HIRA, RARRES2, IL27RA, ARG2, GUSB, BST2, ZBTB20, PSRC1, OGFOD3, GRIA2, CLDN3, BRCA1, LGALS3BP, EPHX1, ERBIN, PHTF2, COXFA4, CHN1, SALL2, PACSIN2,
RGS16, POLD3, COL4A3, EPHX2, ENTPD1, ADSL, PDAP1, PPT1, KIF18B, NUAK1, RNF144A, CNN3, NXN, KIF22, NUPR1, TAF6, NIBAN1, CBS, TIMP1, EXPH5, COBLL1, RANBP1, TESK1, MCM4, FRY,
UBE2C, ABAT, BCL7B, YTHDF3, TRMT5, ICOS, SCARB2, SAMSN1, TFPI2, IFT25, HIC2, LMO3, ESPL1, PAXIP1, AURKB, HNMT, ITM2B, LPAR6, SDF4, PLBD1, PRDX2, C1orf115, DFFA, KIFC1, SERPINF1,
NDUFB2, PBLD, CSF2RB, EDNRA, SEPHS2, LRRC47, MT1E, IFI44, CCNL2, INSIG1, CTSA, NUP50, FAM120A, ISYNA1, UCP2, PLCL1, SNX5, COL5A2, SKP2, DEFA4, LBR, MEPCE, H1-0, INPP5A

Decreased expression (250):
SERPINB1, KRT14, S100A8, DKK1, TCN1, ISG20, SPRR3, CRYAB, ADM, BHLHE41, PI3, BAMBI, IGFBP6, RHCG, RCAN1, FABP4, CXCL5, GPX3, SPINK1, SERPINB5, KRT13, S100A9, BAALC, TGFBR3, HEATR1,
PTHLH, GPRC5A, PMAIP1, HSPB8, S100P, CXCL8, TRIM16, FERMT1, PSCA, LY6D, ADIRF, HOPX, TM4SF1, ME1, SEL1L3, NDRG1, MALL, KLF6, MNAT1, GPX2, ABLIM1, FAM107A, FGFBP1, YBX3, MATN2,
F2RL1, CRYBG1, TEX10, S100A2, TSPAN13, PPP1R3C, TENT5A, S100A7, SERPINB3, FOSL1, TRIM29, KLF2, GABRP, KRT6B, SLC2A5, AKR1B10, PLIN3, CEACAM5, SLC7A11, BTG1, GALNT14, CHRDL1, SMAD3, KLK6, LPIN1,
KRT6A, SRPX2, EMP1, SERPINB6, AREG, IER3, DEPP1, ELF3, XPO7, CRCT1, E2F2, PODXL, RUNX1, DDIT3, TIMP4, CRK, ACTC1, ABCG2, CSTA, ANXA2P2, LCP1, SYNM, KHDRBS3, PCOLCE2, BPGM,
EHD3, KRT7, AQP3, CD59, ID4, ASCL1, MAP7, SERPINB4, CFD, RADX, LAMC2, CGRRF1, IVL, COXFA4L2, TCTN2, KRT5, PUF60, TRAF3IP2, PSMD10, ADGRG6, MIA, CLTB, SYNE3, NCK1, LAMA2,
CLCA4, CLDN10, SLC35G2, DSG3, KRT81, TGFA, AKR1B1, KANK1, SPRR1A, S100A10, RBM34, PMP2, ANXA2, POPDC3, RPL36AL, IER3IP1, BEX1, HSPA2, HOMER1, DHRS9, TMPRSS11D, POLR2D, ADAMTS1, EAF2, STON1,
SERPINB2, ZFP36L2, FEM1C, KLK11, VPS35, SRPX, IL15, MMP10, VLDLR, MEN1, EMX2, PALLD, MED6, CLCA2, WSB2, SPRY2, RRAGD, WWTR1, PDE4B, ECPAS, GADD45A, GMDS, UBE2L6, TSLIG3A, CEACAM1,
KLK13, CAST, KLK12, TFPI, NEBL, SLC14A1, LAMB3, GYPC, ALDH1A3, AKR1C2, SLC38A6, B4GALT4, CALCA, TMPRSS11E, RAB11FIP1, KRT19, VAMP8, VPREB1, CLU, TNNC1, AGT, PCSK1N, PROM1, OPTN, TDRD7,
FMO2, AKAP12, CRNN, CD34, KLC1, KLK7, AHNAK, FHL2, KRT15, KLF5, NKG7, SPINK2, DNTT, PLPP3, DES, MAFF, BIN1, TLR4, PLA2G2A, ALOX5AP, CALML3, IL1B, PITX3, EPHA2, ADAM28,
BBOX1, CLIP1, TTN, LHFPL6, RHOF, ERAP2, TBX2, KCNN4, NXT2, C3orf52, SH3BGR, EREG, FABP7, OPHN1, BMP6, THBS4, JUN, NIP7, RIPK2, IGLL1, CFH, SPRR2B, TH, LTBP1, AFF1
